Organism: Mus musculus
Source: Enrichr library HDSigDB Mouse 2021
Set type: gene signatures collected for Huntington's disease research
Resource: https://www.hdinhd.org/

Genes (453):
Rhoj, Dao, Ildr1, Nt5c1a, C1ql2, Dynll2, Cdkn1c, Smox, Ctsk, Rnf112, Mapkapk3, Trim12a, Ccdc51, Arhgef33, Samd9l, Apoe, Pou6f2, Qdpr, Stard3, Glul, Trarg1, Rnf213, Sema6a, Slc27a1, Aldh3b2,
Ms4a1, Itgad, Nuak1, Prob1, Il2rg, Six6, Cebpa, Sema7a, C1qtnf3, Drc5, Hrc, Kctd3, Pkn3, Irak3, Fosl1, Glod4, Dydc2, Bcl2l14, Igf2bp2, Arid5b, Atp1a1, Ttyh1, Pemt, Tpcn2, Mx2,
Lrrc74b, Cbs, Itpripl2, Slc7a10, Plxnb1, Nnat, Paqr6, Sfxn5, Htra1, Lpxn, Rcn2, Grin2c, Usp18, Ngfr, Grb7, Pthlh, Aspa, Serpinb10, Ppp3r2, Greb1, Glra1, Ptgr2, Itih3, Erbb3, Colec11,
Maml2, Acot1, Lrmda, Sp100, Cacna2d4, Syt12, Cnpy1, Col9a2, Endou, Cd160, Lefty2, Ppp1r1b, Casq1, Myom1, Il33, Entpd2, Capn15, Prkcd, Jmjd7, Lrrc75b, Serpina9, Tyr, Ifi44, Igfbp5, Sh2d2a,
Slc7a11, Dmrta1, Cd74, Sack1b, Il17re, Epha2, Galnt2, Gja1, C4b, Tas1r1, Cd300e, Rad51ap2, Mobp, Procr, Galnt15, Slitrk6, Ly6g6e, Smoc1, Nek10, Spata13, Pih1d2, Gpam, Mastl, Slc1a2, Ucp3,
Mmp9, Mat1a, Rag1, Klf2, Kctd11, Barhl2, Slc31a2, Kcnk5, Gpc2, Arhgap8, Erich6, Prr18, Bpifb1, Lrrc15, Tll2, Cbln1, Pigr, Phkg1, Gprin2, Xrcc3, Lpo, Ndp, Zdhhc12, Rab37, Lpar6,
Themis, Rasal2, Cd300lb, Arhgap30, Frat1, Card19, Il17rb, Igsf1, Gck, Enpp3, Gfap, Acp7, Vwa1, Cebpd, Csrp1, Atp1a2, Lrch3, Dach2, Pgm1, Cripto, Prrg1, Parp14, Gper1, Thsd1, Hsd11b1,
Cpb1, Sntg2, Prnp, Tmem102, Eif4ebp2, Gabra6, Tmprss11d, Plagl1, Cables1, Cox7a1, Gbp7, Asxl3, Fam186a, Cd28, Adnp, Grhl2, H4c2, Lrig1, Prkag3, Amh, F3, Aldoc, Piezo2, Muc1, Snai2,
Tekt4, Ptpn18, St6galnac3, Pirt, Hmga2, Rasal1, Cyp11a1, Rasl12, Ifi35, Tmem164, Paqr8, Adgrd1, Pcp2, Mutyh, Marchf1, Plp1, Slc26a9, Drc12, Tmem63a, Cdc42ep4, Lif, Ttll8, Isg15, Sdc4, Tnfrsf10b,
Art3, Abhd3, Gadl1, Hs3st3a1, Muc20, Mms22l, Clp1, Myoc, Lcat, Crtam, Nhlrc4, Depdc7, Renbp, Actl10, Meiosin, Etnppl, Apod, Krt1, Phactr4, Kcnk13, Sox3, Fhl2, Pls1, Slc24a4, Myh2,
Ska3, Ppp1r17, Dusp23, Bud13, Mtr, Psmc5, Pcdhgb1, Gpr25, Bmp2, Galntl6, Sox7, Ldlrad3, Cdk5r2, Xpa, Polr2a, Ppl, Clec12a, Tbc1d16, Smtn, Esrp1, Heyl, Stil, Dmp1, Ndrg2, Pld6,
Slc6a2, Irf8, Gabrd, Pex5l, Acap1, Rab20, Btbd16, Grid2ip, Ykt6, Slc4a4, Wnt9a, Bcl2l15, Kynu, Tmc7, Arsg, Trappc3, Aim2, Inpp5j, Slc25a18, Slc34a3, Tnn, Kcnj5, Rtp4, Slc6a12, Shcbp1l,
Hpse, Ripk4, Bdkrb2, Timeless, Iffo2, Tprkb, Prr22, Ahcyl1, Tnmd, Cxcl9, Fads1, Bard1, Ssc4d, Hdc, Nat1, Slc9b1, Nfe2l3, Gabrr2, Rab44, Cplane2, Tnfaip6, Kctd14, Pnpla2, Bcl3, Ifit1bl1,
Notum, Bambi, Chst14, Rbp3, Tnnt2, Homer3, Ifih1, Tox3, Btbd17, Hkdc1, Serpind1, P4ha3, Sp110, Piga, Ccrl2, Nlrc5, Klk6, Poc1a, Tmem150a, Bmx, Sec22c, Tmc3, Itpkb, Rrbp1, Lgi4,
Asrgl1, Tnfrsf13c, Calm1, Ttc21a, Mmel1, Saxo4, Cyb5d1, Cass4, Tmc1, Creb3l2, Nrep, Gdf10, Rad54l, Lfng, Nkx1-2, Fam107a, Kcnj14, Lama2, Oas2, Rxrg, Foxj1, Zpbp, Ptn, En1, Frrs1,
Epn3, Tspan2, Bfsp2, Slc5a11, Slc6a11, Cracr2b, Efhd1, Pet117, Prox1, Dll1, Tmem82, Pnpla7, Pim1, Sp9, Fat2, Unc5b, Phyhd1, Ccdc121rt2, S1pr1, Dio2, Plekho2, Rnf43, Ppp1r1c, Cysltr2, Cbln3,
Nek2, Nipal1, Arrdc2, Aga, Agt, Epyc, Depdc1b, Gsta13, Slc38a5, Gata3, Galnt3, C3, Dmkn, Tifab, Pcdh15, Foxm1, Pdlim2, Kif13b, Tox, Rabgef1, Fanca, Dusp19, Eln, Atp2a3, Acy3,
Cldn14, Dnah10, Bank1, Scn4b, Sack1d, Sypl2, Niban2, Atp8b1, Ttll13, Krt7, Depp1, H3c13, Pex10, Chdh, Krt9, Socs3, Exd1, Ip6k3, Tm6sf2, Dll3, Nckap5, Abcc12, Slc6a9, Mcub, Pou4f3,
Dbh, Htr2b, Clmn

Set: Genes Changed In Pons Of ATXN3-dupKI HOM Mice GSE117605
Study: GSE117605
